Organism: Homo sapiens
Source: Harmonizome dataset Carcinogenome Chemical Perturbation Carcinogenicity Signatures
Set type: small molecule perturbation
Association: gene-small molecule perturbation associations by differential expression of gene following small molecule perturbation
Measurement: gene expression by L1000 assay

Increased expression (16):
- SMIM40 (small integral membrane protein 40)
- HBA1 (hemoglobin subunit alpha 1)
- PDIA5 (protein disulfide isomerase family A member 5)
- IGHMBP2 (immunoglobulin mu DNA binding protein 2)
- FMR1 (fragile X messenger ribonucleoprotein 1)
- RNF144A (ring finger protein 144A)
- NFATC3 (nuclear factor of activated T cells 3)
- SLC75A1 (solute carrier family 75 member 1)
- GOLGA4 (golgin A4)
- MDC1 (mediator of DNA damage checkpoint 1)
- RNPS1 (RNA binding protein with serine rich domain 1)
- SLC35F2 (solute carrier family 35 member F2)
- PPT2 (palmitoyl-protein thioesterase 2)
- FKTN (fukutin)
- EMD (emerin)
- IGF2BP2 (insulin like growth factor 2 mRNA binding protein 2)

Decreased expression (24):
NPDC1, CAB39, HEATR1, MT2A, STXBP2, VIM, STAT1, EXT1, FEZ2, MT1X, STEAP1, TFPT, CD37, LDHB, CD52, DMAC2L, HSPB1, UTP6, LOC124900388, FCGRT, TCIRG1, ZNF432, SLC39A4, TMEM160

Set: CRCGN015_MCF10A_48H:O19
sulfallate 100.72 um perturbation at 48 h in MCF10A (Carcinogenome)
